Gene set: CPC012 HCC515 6H-BRD-K81795824-10.0
Species: Homo sapiens
Database: Enrichr library LINCS L1000 Chem Pert
Set type: genes differentially expressed after treatment with a drug or compound
Resource: https://clue.io/

Up-regulated or higher (99):
AASS, ABCA5, ABCC6, ABCF2, ACTL8, ACVR1, ADCY2, ADH5, ADRB2, AKT1, ANAPC13, AP3D1, APC, APC2, ARHGAP19, ARHGAP22, ART3, ATXN3, B9D2, BACE1, BBIP1, BIRC2, BRAP, BUB1, C11orf71,
C19orf53, CCDC144A, CD300A, CD3E, CDKN2D, CEP76, CETN1, CFAP68, COL4A3, COLGALT2, COPZ2, CPD, CPNE6, CROCC, CUL4B, CYP4A11, DBI, DCAF11, DDB2, DGCR11, DHRS7, DNAH3, DNTTIP2, DYNLT1, EIF3M,
EIF4E, EPM2A, EPS8L2, ERAL1, EZH2, FAIM, FBXL12, FLJ42627, GADD45B, GHR, GPATCH1, GRN, GTF2H3, HLA-DRA, HNRNPL, HOMER2, HSPH1, ICA1, IFT122, IGHM, ITGB3BP, KCNJ3, KIR2DS5, KLHL21, MCM3,
MFNG, NKAPD1, NOSIP, PAX4, PLCE1, PLS1, PRCP, PSMB8, PWP1, REG1CP, RFX5, RHOV, SLC27A3, SSBP2, STIMATE, STX1A, TANK, TCP11L1, TLCD3A, TRIM13, ULK2, USP15, WASHC3, ZC3H7B

Down-regulated or lower (39):
- ANKRD12 (ankyrin repeat domain 12)
- ARID4B (AT-rich interaction domain 4B)
- ARPC2 (actin related protein 2/3 complex subunit 2)
- ASPN (asporin)
- ATP2B2 (ATPase plasma membrane Ca2+ transporting 2)
- ATP9A (ATPase phospholipid transporting 9A)
- BMP1 (bone morphogenetic protein 1)
- BNC2 (basonuclin zinc finger protein 2)
- CAPZA2 (capping actin protein of muscle Z-line subunit alpha 2)
- CCHCR1 (coiled-coil alpha-helical rod protein 1)
- CD207 (CD207 molecule)
- CD81 (CD81 molecule)
- CHIC2 (cysteine rich hydrophobic domain 2)
- CLN3 (CLN3 lysosomal/endosomal transmembrane protein, battenin)
- COPS7B (COP9 signalosome subunit 7B)
- COPS8 (COP9 signalosome subunit 8)
- COX7A2 (cytochrome c oxidase subunit 7A2)
- CUL5 (cullin 5)
- EID1 (EP300 interacting inhibitor of differentiation 1)
- EP300 (EP300 lysine acetyltransferase)
- HSPA13 (heat shock protein family A (Hsp70) member 13)
- HTR3A (5-hydroxytryptamine receptor 3A)
- KCNK7 (potassium two pore domain channel subfamily K member 7)
- KLHL22 (kelch like family member 22)
- KLHL26 (kelch like family member 26)
- LSM14A (LSM14A mRNA processing body assembly factor)
- MVB12B (multivesicular body subunit 12B)
- NRG1 (neuregulin 1)
- NRSN2 (neurensin 2)
- NRTN (neurturin)
- ODR4 (odr-4 GPCR localization factor homolog)
- PPP1R14B (protein phosphatase 1 regulatory inhibitor subunit 14B)
- PTPN21 (protein tyrosine phosphatase non-receptor type 21)
- SCP2 (sterol carrier protein 2)
- SLC25A16 (solute carrier family 25 member 16)
- STMN1 (stathmin 1)
- TAOK2 (TAO kinase 2)
- TRAPPC13 (trafficking protein particle complex subunit 13)
- ZNF862 (zinc finger protein 862)
